Organism: Homo sapiens
Source: Enrichr library Diabetes Perturbations GEO 2022
Set type: genes differentially expressed in disease samples or models against controls
Resource: https://appyters.maayanlab.cloud/#/Gene_Expression_T2D_Signatures

Down-regulated or lower (138):
- ADGRE3 (adhesion G protein-coupled receptor E3)
- ADGRG3 (adhesion G protein-coupled receptor G3)
- AFF2 (ALF transcription elongation factor 2)
- AJAP1 (adherens junctions associated protein 1)
- AKR1C2 (aldo-keto reductase family 1 member C2)
- ALAS2 (5'-aminolevulinate synthase 2)
- AQP9 (aquaporin 9)
- ASB9 (ankyrin repeat and SOCS box containing 9)
- ATP10B (ATPase phospholipid transporting 10B (putative))
- ATP1A3 (ATPase Na+/K+ transporting subunit alpha 3)
- AURKA (aurora kinase A)
- BCL11A (BCL11 transcription factor A)
- BSPRY (B-box and SPRY domain containing)
- CDH19 (cadherin 19)
- CDH20 (cadherin 20)
- CEACAM3 (CEA cell adhesion molecule 3)
- CFAP161 (cilia and flagella associated protein 161)
- CGB5 (chorionic gonadotropin subunit beta 5)
- CHL1 (cell adhesion molecule L1 like)
- CHRNA3 (cholinergic receptor nicotinic alpha 3 subunit)
- CHRNA5 (cholinergic receptor nicotinic alpha 5 subunit)
- CHURC1-FNTB (CHURC1-FNTB readthrough)
- CLVS2 (clavesin 2)
- CSF3R (colony stimulating factor 3 receptor)
- CSTA (cystatin A)
- CUX2 (cut like homeobox 2)
- CXCR2 (C-X-C motif chemokine receptor 2)
- CYP4F8 (cytochrome P450 family 4 subfamily F member 8)
- CYP4V2 (cytochrome P450 family 4 subfamily V member 2)
- DAW1 (dynein assembly factor with WD repeats 1)
- DCAF12L2 (DDB1 and CUL4 associated factor 12 like 2)
- DCD (dermcidin)
- DDX3Y (DEAD-box helicase 3 Y-linked)
- DEFA1 (defensin alpha 1)
- DEFA3 (defensin alpha 3)
- DGKB (diacylglycerol kinase beta)
- DHFR (dihydrofolate reductase)
- DLX5 (distal-less homeobox 5)
- EIF1AY (eukaryotic translation initiation factor 1A Y-linked)
- ESM1 (endothelial cell specific molecule 1)
- FABP1 (fatty acid binding protein 1)
- FAM149A (family with sequence similarity 149 member A)
- FBN3 (fibrillin 3)
- FCGR3B (Fc gamma receptor IIIb)
- FEZF2 (FEZ family zinc finger 2)
- FPR1 (formyl peptide receptor 1)
- FPR2 (formyl peptide receptor 2)
- GOLGA6C (golgin A6 family member C)
- GRIK3 (glutamate ionotropic receptor kainate type subunit 3)
- GRIN2A (glutamate ionotropic receptor NMDA type subunit 2A)
- GRIP1 (glutamate receptor interacting protein 1)
- HBA1 (hemoglobin subunit alpha 1)
- HBA2 (hemoglobin subunit alpha 2)
- HBB (hemoglobin subunit beta)
- HBD (hemoglobin subunit delta)
- HBG2 (hemoglobin subunit gamma 2)
- HBM (hemoglobin subunit mu)
- HEMGN (hemogen)
- HHLA1 (HHLA1 neighbor of OC90)
- HLA-DRB5 (major histocompatibility complex, class II, DR beta 5)
- HSFY2 (heat shock transcription factor Y-linked 2)
- HTN3 (histatin 3)
- HYAL4 (hyaluronidase 4)
- IL1B (interleukin 1 beta)
- IL7R (interleukin 7 receptor)
- IRX3 (iroquois homeobox 3)
- KDM5D (lysine demethylase 5D)
- KLHL14 (kelch like family member 14)
- KLKB1 (kallikrein B1)
- KRT1 (keratin 1)
- LILRA1 (leukocyte immunoglobulin like receptor A1)
- LILRA6 (leukocyte immunoglobulin like receptor A6)
- LRP1B (LDL receptor related protein 1B)
- LRRC73 (leucine rich repeat containing 73)
- LYZ (lysozyme)
- MAGEB10 (MAGE family member B10)
- MEP1B (meprin A subunit beta)
- MFAP3L (microfibril associated protein 3 like)
- MMP1 (matrix metallopeptidase 1)
- MMP12 (matrix metallopeptidase 12)
- MS4A1 (membrane spanning 4-domains A1)
- NLGN4Y (neuroligin 4 Y-linked)
- NRXN1 (neurexin 1)
- NSG1 (neuronal vesicle trafficking associated 1)
- OTUB2 (OTU deubiquitinase, ubiquitin aldehyde binding 2)
- PADI4 (peptidyl arginine deiminase 4)
- PAEP (progestagen associated endometrial protein)
- PCDHA5 (protocadherin alpha 5)
- PF4 (platelet factor 4)
- PLCXD3 (phosphatidylinositol specific phospholipase C X domain containing 3)
- PLET1 (placenta expressed transcript 1)
- PMP2 (peripheral myelin protein 2)
- PPBP (pro-platelet basic protein)
- PROK2 (prokineticin 2)
- PSG1 (pregnancy specific beta-1-glycoprotein 1)
- RGS1 (regulator of G protein signaling 1)
- RGS18 (regulator of G protein signaling 18)
- RHOXF2 (Rhox homeobox family member 2)
- RNF212B (ring finger protein 212B)
- RNF43 (ring finger protein 43)
- RPL9 (ribosomal protein L9)
- RPS4Y1 (ribosomal protein S4 Y-linked 1)
- S100A12 (S100 calcium binding protein A12)
- S100A8 (S100 calcium binding protein A8)
- S100A9 (S100 calcium binding protein A9)
- SELL (selectin L)
- SERPINA1 (serpin family A member 1)
- SERPINA5 (serpin family A member 5)
- SH2D1A (SH2 domain containing 1A)
- SKOR2 (SKI family transcriptional corepressor 2)
- SLC12A1 (solute carrier family 12 member 1)
- SLC4A1 (solute carrier family 4 member 1 (Diego blood group))
- SLITRK4 (SLIT and NTRK like family member 4)
- SNCA (synuclein alpha)
- SPINK9 (serine peptidase inhibitor Kazal type 9)
- SPOCK3 (SPARC (osteonectin), cwcv and kazal like domains proteoglycan 3)
- ST18 (ST18 C2H2C-type zinc finger transcription factor)
- SULT2B1 (sulfotransferase family 2B member 1)
- SYT13 (synaptotagmin 13)
- TAGAP (T cell activation RhoGTPase activating protein)
- TAT (tyrosine aminotransferase)
- TBC1D3 (TBC1 domain family member 3)
- TBC1D3K (TBC1 domain family member 3K)
- TBL1Y (transducin beta like 1 Y-linked)
- TCF24 (transcription factor 24)
- TFCP2L1 (transcription factor CP2 like 1)
- TRIM58 (tripartite motif containing 58)
- TSLP (thymic stromal lymphopoietin)
- TSPYL6 (TSPY like 6)
- TUBB1 (tubulin beta 1 class VI)
- TXNDC2 (thioredoxin domain containing 2)
- UBXN10 (UBX domain protein 10)
- USP9Y (ubiquitin specific peptidase 9 Y-linked)
- UTY (ubiquitously transcribed tetratricopeptide repeat containing, Y-linked)
- VSTM1 (V-set and transmembrane domain containing 1)
- ZFY (zinc finger protein Y-linked)
- ZIM3 (zinc finger imprinted 3)
- ZNF107 (zinc finger protein 107)

Set: GSE157585 Metformin NoResTrain Hs Muscle
Study: GSE157585
